Set: BRD-K21680192_mitoxantrone_BT20_24_h_1.11_um
Species: Homo sapiens
Database: Harmonizome dataset LINCS L1000 CMAP Signatures of Differentially Expressed Genes for Small Molecules
Set type: small molecule perturbation
Association: gene-small molecule associations by differential expression of gene following small molecule perturbation
Measurement: gene expression by L1000 assay

Increased expression (194):
1060P11.3, ACKR3, ACTG2, ADAMTS1, ADGRF5, APOC1, AQP3, ARG1, ARG2, ARHGAP29, ATF3, ATF5, ATP1B1, BEX1, BLNK, BTBD3, BTG1, BTG2, BTG3, C1QB, C5AR1, CASP10, CCL18, CCL20, CCL4,
CCL8, CCN1, CCN2, CCNE2, CCNL1, CD163, CD24, CD55, CD74, CDH11, CDKN1A, CEACAM6, CEBPA, CEP15, CHIC2, CIRBP, CITED2, CKB, CLGN, CLU, COL11A1, COL1A1, COL3A1, COL5A2, CPE,
CPM, CREM, CSRP2, CTH, CXCL14, CXCL8, DCLK1, DDB2, DEPP1, DRC9, DTL, DUSP1, DUSP14, DUSP2, DUSP6, EFNA1, EGR1, EGR3, EMX2, FCER1G, FLG, FOS, FOSB, FST, GABARAPL1,
GADD45A, GADD45B, GATA2, GCH1, GDF15, GEM, GJA1, GLRX, GPX3, GSTM3, H1-2, H2BC12, H2BC12L, H2BC5, H3-3B, H4C8, HBEGF, HDAC9, HSD17B6, ICAM1, ID4, IER2, IFI27, IFITM1, IFITM2,
IGF1, IGFBP1, IL6, INHBB, IRS2, ISG15, ISG20, JUN, JUNB, JUND, KCNK1, KLF10, KLF2, KLF4, KRT5, LEFTY2, LGMN, LGR5, MAFF, MCL1, MERTK, MLLT11, MOAP1, MS4A4A, MSR1,
NAT1, NEU1, NPTX2, NR4A1, NR4A2, NR4A3, NUPR1, OPHN1, PDHX, PELI1, PLTP, PMAIP1, PNP, POLR2L, PPM1D, PPP1R15A, PSD3, PSMC3IP, PTX3, RAMP1, RBKS, RCAN1, RGS16, RGS2, RHOB,
RNASE1, RRAGD, RXYLT1, S100A1, S100A13, S100A2, SAT1, SC5D, SCD5, SCGB2A1, SDC2, SELENOP, SFN, SGK1, SLC25A4, SLC43A3, SMPDL3A, SNHG32, SOD2, SPRY1, SRP54, SRPRA, ST6GALNAC2, STK38L, STOM,
STX12, TBX3, TCF4, TCIM, TFPI, TKTL1, TMEM45A, TMSB15A, TNFSF10, TSC22D3, TSPAN3, TUBB2B, TUFT1, TXNIP, UBL3, UBR7, VSIG4, ZFP36, ZNF331

Decreased expression (116):
- PODXL (podocalyxin like)
- SRI (sorcin)
- LTF (lactotransferrin)
- MKI67 (marker of proliferation Ki-67)
- NHERF1 (NHERF family PDZ scaffold protein 1)
- BRD7 (bromodomain containing 7)
- PLK1 (polo like kinase 1)
- HSPA8 (heat shock protein family A (Hsp70) member 8)
- PLCB4 (phospholipase C beta 4)
- KRT19 (keratin 19)
- IGFBP7 (insulin like growth factor binding protein 7)
- CENPE (centromere protein E)
- CA2 (carbonic anhydrase 2)
- WFDC1 (WAP four-disulfide core domain 1)
- DLGAP5 (DLG associated protein 5)
- PSRC1 (proline and serine rich coiled-coil 1)
- GATA3 (GATA binding protein 3)
- IGFBP6 (insulin like growth factor binding protein 6)
- CA12 (carbonic anhydrase 12)
- FOLR1 (folate receptor alpha)
- AKR1C3 (aldo-keto reductase family 1 member C3)
- JPT2 (Jupiter microtubule associated homolog 2)
- IGKV1-5 (immunoglobulin kappa variable 1-5)
- MRPL12 (mitochondrial ribosomal protein L12)
- EGFR (epidermal growth factor receptor)
- MICAL2 (microtubule associated monooxygenase, calponin and LIM domain containing 2)
- VDAC1 (voltage dependent anion channel 1)
- PDZK1IP1 (PDZK1 interacting protein 1)
- DUSP3 (dual specificity phosphatase 3)
- CCNF (cyclin F)
- TKT (transketolase)
- CENPA (centromere protein A)
- DAG1 (dystroglycan 1)
- FHOD1 (formin homology 2 domain containing 1)
- CCNA2 (cyclin A2)
- NQO1 (NAD(P)H quinone dehydrogenase 1)
- MYBL1 (MYB proto-oncogene like 1)
- CRABP2 (cellular retinoic acid binding protein 2)
- SPARC (secreted protein acidic and cysteine rich)
- PAM (peptidylglycine alpha-amidating monooxygenase)
- ADAM10 (ADAM metallopeptidase domain 10)
- ABR (ABR activator of RhoGEF and GTPase)
- LPL (lipoprotein lipase)
- NME4 (NME/NM23 nucleoside diphosphate kinase 4)
- MRPL15 (mitochondrial ribosomal protein L15)
- MALL (mal, T cell differentiation protein like)
- TM9SF3 (transmembrane 9 superfamily member 3)
- NEK2 (NIMA related kinase 2)
- GTSE1 (G2 and S-phase expressed 1)
- RAP2A (RAP2A, member of RAS oncogene family)
- HSPA1A (heat shock protein family A (Hsp70) member 1A)
- CDH3 (cadherin 3)
- NRIP1 (nuclear receptor interacting protein 1)
- CXCL5 (C-X-C motif chemokine ligand 5)
- FMO2 (flavin containing dimethylaniline monoxygenase 2)
- GOLM1 (golgi membrane protein 1)
- EPAS1 (endothelial PAS domain protein 1)
- KLK11 (kallikrein related peptidase 11)
- LPP (LIM domain containing preferred translocation partner in lipoma)
- NME3 (NME/NM23 nucleoside diphosphate kinase 3)
- CENPF (centromere protein F)
- TPX2 (TPX2 microtubule nucleation factor)
- DKK3 (dickkopf Wnt signaling pathway inhibitor 3)
- BLVRA (biliverdin reductase A)
- SLC16A3 (solute carrier family 16 member 3)
- GREM1 (gremlin 1, DAN family BMP antagonist)
- MRTFB (myocardin related transcription factor B)
- PROM1 (prominin 1)
- TRAK2 (trafficking kinesin protein 2)
- MYOF (myoferlin)
- CAV2 (caveolin 2)
- SEPHS1 (selenophosphate synthetase 1)
- CCND1 (cyclin D1)
- AKR1C2 (aldo-keto reductase family 1 member C2)
- ECPAS (Ecm29 proteasome adaptor and scaffold)
- PFKP (phosphofructokinase, platelet)
- PRKCZ (protein kinase C zeta)
- IARS2 (isoleucyl-tRNA synthetase 2, mitochondrial)
- NCK1 (NCK adaptor protein 1)
- AKR1C1 (aldo-keto reductase family 1 member C1)
- ERBB2 (erb-b2 receptor tyrosine kinase 2)
- JCHAIN (joining chain of multimeric IgA and IgM)
- ASPM (assembly factor for spindle microtubules)
- DENND1B (DENN domain containing 1B)
- TSKU (tsukushi, small leucine rich proteoglycan)
- FGFR2 (fibroblast growth factor receptor 2)
- CDCA3 (cell division cycle associated 3)
- AK4 (adenylate kinase 4)
- DNAJB1 (DnaJ heat shock protein family (Hsp40) member B1)
- DOCK10 (dedicator of cytokinesis 10)
- PRKCD (protein kinase C delta)
- SEPTIN9 (septin 9)
- AP2B1 (adaptor related protein complex 2 subunit beta 1)
- KIF14 (kinesin family member 14)
- RBM47 (RNA binding motif protein 47)
- TFPI2 (tissue factor pathway inhibitor 2)
- ABCC4 (ATP binding cassette subfamily C member 4 (PEL blood group))
- SLPI (secretory leukocyte peptidase inhibitor)
- NETO2 (neuropilin and tolloid like 2)
- CDC20 (cell division cycle 20)
- LY75 (lymphocyte antigen 75)
- ANPEP (alanyl aminopeptidase, membrane)
- PIP (prolactin induced protein)
- RGS10 (regulator of G protein signaling 10)
- ZFP36L1 (ZFP36 like 1 zinc finger CCCH-type)
- VCAN (versican)
- LGALS3BP (galectin 3 binding protein)
- CPNE1 (copine 1)
- LGALS1 (galectin 1)
- TNS3 (tensin 3)
- MAPK13 (mitogen-activated protein kinase 13)
- IVNS1ABP (influenza virus NS1A binding protein)
- FTO (FTO alpha-ketoglutarate dependent dioxygenase)
- TPM1 (tropomyosin 1)
- FASN (fatty acid synthase)
- AKR1B10 (aldo-keto reductase family 1 member B10)
